# C3ORF62

Organism: Homo sapiens
Source: Enrichr library LINCS L1000 CRISPR KO Consensus Sigs
Set type: genes differentially expressed after knockdown, knockout, mutation or overexpression of the named gene
Resource: https://maayanlab.cloud/sigcom-lincs/#/Download

Up-regulated or higher (243):
VCAM1, MOSPD1, SOD2, MPC2, CLCN4, FADS3, TMEM158, CAPZA2, SLC1A3, STX7, VPREB3, RAB8A, HMOX1, KRAS, MT1E, GALNT1, GALNT14, ST6GALNAC5, LIMS1, IL6R, TRIB1, CHORDC1, ABI1, SLC35D1, ADAM9,
S100A11, TIMM22, VNN1, RGS13, GAS6, KLF6, CDC20, TFEC, ARG1, DSE, F13A1, WASL, SLC7A11, SLC38A1, PLK2, EFNA1, SNAP25, TPD52L1, YPEL5, STK39, CLU, ACSL4, MRPS12, MYB, IL11,
MAP3K7CL, ATP2B1, LRRC40, BPGM, CHST15, CHIC2, HSPA2, TTC39A, CTH, PLEKHF2, SAT1, GPX1, HSPA1A, ACSL1, MRPS30, FUCA1, NPL, DUSP1, EREG, KLF10, S100A2, AHR, TWF1, STC2, EIF5,
IL1R2, MSMO1, TCL1A, IGFBP1, C1QB, PSAP, PDLIM5, CXCL13, ADGRE1, BIK, SCAF4, COPE, BTBD7, WASHC4, CD79B, COL10A1, RAB11FIP1, PAWR, TPD52L2, IRF7, SMURF2, INHBA, LY96, TLR4, GLA,
ELK3, SPOCK1, PRR15L, COL11A1, ZNF43, TSPAN5, CKS2, ISG20, MVP, CCK, RND3, WASF1, CD163, LGALS4, TGIF1, TF, SLC31A2, BMP4, SLC2A6, S100A10, ARC, ALDH8A1, SUSD5, PLOD2, MT1X,
SIRT3, PPP1R15A, LSM5, BLNK, SCRG1, RP2, PERP, DIO1, AKIRIN1, APOB, UBE2D1, VPREB1, TOX, REL, NNMT, RIOK3, VSNL1, SNAPC1, MIS18BP1, ANKRD28, UPP1, HS2ST1, PELI1, MAP1LC3B, CCDC88A,
PHYH, MAP7, RRAGC, MGAT2, CDS2, SGK1, PTPRD, NPC2, EIF5A, NLK, CHAC1, SPSB1, ALDH2, SDCBP, MCUB, DNAJC6, YBX3, DRAM1, TNFRSF11B, TEX10, TFPI, HSPB1, CDKN1A, FBXO11, F2RL1,
MYC, IL33R, CEBPG, IL18, YRDC, SLC30A1, KLK5, CCN3, CDK17, GSTM3, ARG2, RUNX1, MAN2A1, DEFA5, MAN1A1, ZNF91, GPR88, SULT1C2, PPM1B, FTH1, NT5E, THAP1, CD9, CRP, MAFB,
TMEM176B, UGT2A3, SERPINB2, PRMT3, SPINK4, COPS7A, TLK2, STAT3, SMPDL3A, GADD45A, GNG11, ANKRD12, TDO2, NUP58, GAL, DEPTOR, KRT19, SLC2A5, JMJD1C, GRB2, MT1F, NRGN, CTSB, CCNG2, AIM2,
PLAU, GLUL, COMP, NAT1, NAV3, NPTX2, SC5D, MAGEB2, PCP4, TMEM126B, BMP2K, SCG2, ARMCX1, KRT14, E2F2, HMGCS1, DNALI1, BAD

Down-regulated or lower (247):
ABCA8, ACACB, ACADVL, ACSF2, ACTA2, ACTG2, ADAMTS1, ADD3, ADGRF5, AGR2, ALDH1A3, ALDOC, ANK2, ANKS1A, APOLD1, AQP3, ARHGAP15, ATP5F1B, ATP5F1D, ATP5MC2, ATXN1, BCAS3, BHLHE41, BMPR1A, BRD7,
BST2, BTN3A2, C7, CADPS2, CALR, CARMIL1, CCL22, CCL5, CCNF, CD1A, CD1C, CD48, CD96, CDC25B, CEACAM1, CEACAM5, CENPF, CHL1, CHSY1, COL14A1, COL1A2, COL6A1, COL6A3, CS, CST3,
CST7, CTDNEP1, CTSG, CTSH, CTSV, CTSW, CX3CL1, CXCL12, CYP4B1, CYP4F12, DARS2, DDX17, DEFB4A, DEK, DMD, EGR2, EIF4B, ELF5, EMP2, ESYT1, FABP4, FAM111A, FBLN1, FBXO9, FIS1,
FLNA, FLRT3, FUBP1, FUS, FZD6, GATM, GJA1, GOLGA3, GOLGA8A, GPC3, GSE1, GSTA4, GYS1, HDAC6, HERPUD1, HEY1, HLA-DMB, HNRNPA3, HNRNPH1, HNRNPM, HPGD, ICMT, ID4, IKBKE, IL2RG,
IMMT, ITGA4, ITGB7, ITIH5, ITM2A, IVNS1ABP, JARID2, JCHAIN, KCNN4, KIFC1, LAMA5, LAMP3, LAPTM4B, LCP1, LIG1, LPL, LPXN, LRRN3, LY6E, MANSC1, MAP2K6, MAT2A, MCCC2, MDC1, MECOM,
MGP, MLEC, MLXIPL, MOXD1, MTHFD1, MXRA8, MYH11, MYL10, MYLK, NCALD, NCAPD3, NDRG2, NEBL, NELL2, NEMP1, NFATC3, NID1, NOTCH3, NPIPA1, NQO2, NR1D2, NR2F2, NR4A1, NRN1, NRP1,
NTS, NUCKS1, NVL, OPHN1, PA2G4, PADI2, PAN2, PBX1, PCYOX1L, PDIA3, PDZRN3, PEBP1, PER3, PJA2, PLAC8, PLAT, PLK1, PLN, PRDX2, PRPF8, PSIP1, PSMD4, PTCH1, PTDSS1, PTGS2,
PTPRN2, RBP1, RDX, REEP1, RELN, RGS1, RNF167, RPS6KA2, RRS1, S100A7, S100B, S100P, SCD, SCD5, SDF2L1, SEMA3C, SEMA4D, SERPINB3, SERPINB4, SF1, SF3B3, SFRP1, SLC26A2, SLC4A4, SLC5A6,
SLC6A14, SLC75A1, SLCO2A1, SMARCC2, SOBP, SOD3, SPARC, SPG11, SPOCK2, SRC, SRPX, SRRM1, SRRM2, SRSF6, SRSF7, SSBP2, STC1, STOM, STXBP2, SUN2, SVIL, SYNE2, SYNM, TCN1, TCTN2,
TDP1, TESC, TFDP1, TGFBR3, THBD, THYN1, TMEM204, TMEM214, TMEM45A, TNC, TPCN1, TRIP10, TRPV2, TUBB2B, TYRO3, UBR7, VEGFA, WDR6, WFS1, WNT5A, YWHAE, ZAP70
